AURKA KD MOUSE GSE23541 SAMPLE 1348
Mus musculus, KEA3, kinase perturbations GEO library

Content: genes that change after a single kinase is perturbed (GEO study)

Genes (346):
Amfr, Lemd2, Prkd2, Nuak2, Atp10a, Hp1bp3, Mcl1, Atp1b2, H1f2, Naxe, Erfe, Gad1, Cldn4, Tmem9, Armcx2, Pigp, Rab15, Nenf, Msmo1, Nkap, Scd2, St3gal6, Unc5b, Enpp5, Tap2,
Ebp, Fah, Acsl5, Hspg2, Gm2a, Snx21, Sp5, Nucb1, Aip, Zfas1, Tecr, Eno2, Erdr1x, Reep4, Zfc3h1, Abhd14b, Lrig3, Man2b1, Araf, Glg1, Apoe, Clu, Pgm2, Slc38a5, Usp18,
Maged1, Tmbim6, Gbp2b, Pld3, Tmed10, Psap, Tmem50a, Klk8, Ptdss2, Tcstv3, Pja2, Cldn3, Hjurp, Itpr1, Rras, Smdt1, Plod2, Slc68a1, Tmem205, Mid1, Ca11, Emp1, Plp2, Pik3ip1, Acvr2b,
Isg15, Fos, Saraf, Lman2l, Pisd-ps2, P4ha2, Slc2a3, Nudt16, Bgn, Sil1, Pex39, Acss1, Mrpl23, Cyp51, Ppp4r4, Ddit3, Hyi, Tmx4, Igfbp2, Got1l1, Prtg, Pla2g15, Igfbp3, Bag3, Ptk7,
Maged2, Defa-rs10, Dtx3, Cst3, Ano9, Dpm3, Tmprss2, Slc1a3, Ginm1, Ip6k1, Lamb2, Emp3, Ifi30, Ier3, BC023829, Dcaf15, Scd1, Acot1, Fhip2a, Tmem176b, Scarf2, Syvn1, Atraid, Ca4, Bnip3l,
P4ha1, Surf4, Pdpn, Txnip, Hrc, Cd81, Kdelr3, Emp2, Aldoc, Anxa2, Sec61a2, Fndc10, Rnf103, Mmp2, Cyp2d22, Ephx1, Rasl11b, Antkmt, Irs2, Agpat4, Efs, C2, Ech1, Cyba, Guca1a,
Prxl2a, Adss1, Akap8l, Cers5, Laptm4a, Ifi27l2a, Insl6, Nfatc4, Atp6v0b, Arsa, Neurl1a, B2m, Aurka, Cers2, Pank4, Prc1, Hoxc6, Txndc5, Tgm2, Dynlt2b, Nrm, Tacstd2, Cyp4f13, Fam3a, Rpn2,
Sccpdh, Dnd1, Mogat2, Tmem63b, Slc8b1, Fhl1, Zc3h6, Chst1, Efnb1, Serpinh1, Slc19a2, Snhg11, Retsat, Cacna1h, Lgmn, Spsb1, Psme1, T, Gadd45b, Lrp10, Gabarapl1, Mapk8, Stard4, Polk, Gbp3,
Tmem86a, Litaf, Slc2a1, Ccn2, Arhgef39, Ppme1, Spcs1, Zfyve21, Hibadh, Rnf19a, Dner, Haghl, Lamb3, Irf2, Svop, Ddrgk1, Rhbdf1, Gpx8, Plekha2, Lamp2, Defa31, Plod3, Sugp2, Sdf2, Bhlhe40,
Il11ra1, Ddit4, Susd4, Pabir2, Spon2, Sun2, Sypl1, Wbp2, Tmem43, Spcs3, S100a13, Defa-rs2, Fads1, Entpd4, Erp29, Chst7, Pdlim4, Tnnc1, Stx7, Fgf8, Ano10, Clk3, Klk1, Pcgf5, Marf1,
Cercam, Arrdc4, Podxl, Slc12a8, Dpp7, S100a1, Slc25a36, Cd274, Pmp22, Vasn, Fdps, Gbp2, Notch3, Agrn, Pdlim3, Shfl, Sorl1, Mfge8, Gpc3, Oasl2, Srebf2, App, Gpx3, Gaa, Tns4,
Neu1, AF067061, Krt19, Nxt2, Ly6g6e, Col4a2, Efna1, Gstm5, Hexa, Ctsb, Atp6ap1, Cldn6, Fam216a, Ifi27, Lbr, Slc66a3, Ppp1r3c, Pald1, Prdx4, St14, Itgb5, Vars2, Kcnk1, Cln3, Igf2,
Rabac1, Slc46a3, Ercc5, Ppic, Xlr4a, Slc15a2, Pdzk1, AY761185, Fbln1, Fstl1, Ripk4, Plpp5, Whrn, Dhrs7, Prnp, Prrc1, Stimate, Selenon, Krtcap3, Tram1, Creld1, Grina, Scamp1, Ccdc107, Vkorc1l1,
Sqle, Slc31a1, Retreg1, Man2c1, Pcyox1, Cul7, Nrbp2, Igtp, Bst2, Sulf1, Tbl2, Zer1, Cd63, Col5a1, Rdh11, Fkbp9, Rgs17, F11r, Ndrg1, Igfbp4, Rpl22
